Organism: Homo sapiens
Source: Enrichr library Proteomics Drug Atlas 2023
Set type: proteins whose abundance changes after treatment with a compound
Resource: https://www.nature.com/articles/s41587-022-01539-0

Up-regulated or higher (146):
- ABHD3 (abhydrolase domain containing 3, phospholipase)
- ACAT2 (acetyl-CoA acetyltransferase 2)
- ACSS2 (acyl-CoA synthetase short chain family member 2)
- ACVR1B (activin A receptor type 1B)
- ACYP2 (acylphosphatase 2)
- ADCK5 (aarF domain containing kinase 5)
- ANKRD10 (ankyrin repeat domain 10)
- APOB (apolipoprotein B)
- APOL2 (apolipoprotein L2)
- ARHGEF3 (Rho guanine nucleotide exchange factor 3)
- ATXN1L (ataxin 1 like)
- B3GNT2 (UDP-GlcNAc:betaGal beta-1,3-N-acetylglucosaminyltransferase 2)
- B4GALT4 (beta-1,4-galactosyltransferase 4)
- B4GALT5 (beta-1,4-galactosyltransferase 5)
- B4GAT1 (beta-1,4-glucuronyltransferase 1)
- BICRA (BRD4 interacting chromatin remodeling complex associated protein)
- BMERB1 (bMERB domain containing 1)
- BRD3 (bromodomain containing 3)
- CCDC150 (coiled-coil domain containing 150)
- CD63 (CD63 molecule)
- CDKN1C (cyclin dependent kinase inhibitor 1C)
- CLDND1 (claudin domain containing 1)
- COBL (cordon-bleu WH2 repeat protein)
- COL7A1 (collagen type VII alpha 1 chain)
- COMMD8 (COMM domain containing 8)
- CREG1 (cellular repressor of E1A stimulated genes 1)
- CSPP1 (centrosome and spindle pole associated protein 1)
- CYP24A1 (cytochrome P450 family 24 subfamily A member 1)
- CYP51A1 (cytochrome P450 family 51 subfamily A member 1)
- DERPC (DERPC proline and glycine rich nuclear protein)
- DHCR24 (24-dehydrocholesterol reductase)
- DHCR7 (7-dehydrocholesterol reductase)
- DNAH5 (dynein axonemal heavy chain 5)
- DNAJB9 (DnaJ heat shock protein family (Hsp40) member B9)
- DOCK10 (dedicator of cytokinesis 10)
- DOHH (deoxyhypusine hydroxylase)
- EID2 (EP300 interacting inhibitor of differentiation 2)
- EPB41L5 (erythrocyte membrane protein band 4.1 like 5)
- F2RL1 (F2R like trypsin receptor 1)
- FADS1 (fatty acid desaturase 1)
- FAR1 (fatty acyl-CoA reductase 1)
- FBXO41 (F-box protein 41)
- FDFT1 (farnesyl-diphosphate farnesyltransferase 1)
- FDPS (farnesyl diphosphate synthase)
- FJX1 (four-jointed box kinase 1)
- FKBP14 (FKBP prolyl isomerase 14)
- GGPS1 (geranylgeranyl diphosphate synthase 1)
- GJC1 (gap junction protein gamma 1)
- GLRX2 (glutaredoxin 2)
- GRAMD2B (GRAM domain containing 2B)
- HMGCR (3-hydroxy-3-methylglutaryl-CoA reductase)
- HMGCS1 (3-hydroxy-3-methylglutaryl-CoA synthase 1)
- HSD17B7 (hydroxysteroid 17-beta dehydrogenase 7)
- IDI1 (isopentenyl-diphosphate delta isomerase 1)
- IFIT1 (interferon induced protein with tetratricopeptide repeats 1)
- IFITM3 (interferon induced transmembrane protein 3)
- IGSF8 (immunoglobulin superfamily member 8)
- ITM2B (integral membrane protein 2B)
- ITM2C (integral membrane protein 2C)
- KANK3 (KN motif and ankyrin repeat domains 3)
- KCNAB2 (potassium voltage-gated channel subfamily A regulatory beta subunit 2)
- LAPTM4A (lysosomal protein transmembrane 4 alpha)
- LDLR (low density lipoprotein receptor)
- LOXL2 (lysyl oxidase like 2)
- LPIN1 (lipin 1)
- LRP10 (LDL receptor related protein 10)
- LSS (lanosterol synthase)
- MAGEB1 (MAGE family member B1)
- MAP1LC3B2 (microtubule associated protein 1 light chain 3 beta 2)
- MCL1 (MCL1 apoptosis regulator, BCL2 family member)
- MCOLN1 (mucolipin TRP cation channel 1)
- MFGE8 (milk fat globule EGF and factor V/VIII domain containing)
- MICA (MHC class I polypeptide-related sequence A)
- MLF1 (myeloid leukemia factor 1)
- MSMO1 (methylsterol monooxygenase 1)
- MT1E (metallothionein 1E)
- MT1X (metallothionein 1X)
- MT2A (metallothionein 2A)
- MTRF1 (mitochondrial translation release factor 1)
- MTUS2 (microtubule associated scaffold protein 2)
- MVD (mevalonate diphosphate decarboxylase)
- MVK (mevalonate kinase)
- NAGS (N-acetylglutamate synthase)
- NBR1 (NBR1 autophagy cargo receptor)
- NCOA4 (nuclear receptor coactivator 4)
- NDFIP1 (Nedd4 family interacting protein 1)
- NDFIP2 (Nedd4 family interacting protein 2)
- NEU1 (neuraminidase 1)
- NISCH (nischarin)
- NPNT (nephronectin)
- NRP1 (neuropilin 1)
- NSDHL (NAD(P) dependent 3-beta-hydroxysteroid dehydrogenase NSDHL)
- OSMR (oncostatin M receptor)
- PANK1 (pantothenate kinase 1)
- PAQR7 (progestin and adipoQ receptor family member 7)
- PBX3 (PBX homeobox 3)
- PCSK9 (proprotein convertase subtilisin/kexin type 9)
- PDGFC (platelet derived growth factor C)
- PHLDB2 (pleckstrin homology like domain family B member 2)
- PLPP2 (phospholipid phosphatase 2)
- PRDM16 (PR/SET domain 16)
- PRKCH (protein kinase C eta)
- PSAP (prosaposin)
- RNF149 (ring finger protein 149)
- RNF26 (ring finger protein 26)
- RUBCN (rubicon autophagy regulator)
- SARDH (sarcosine dehydrogenase)
- SAYSD1 (SAYSVFN motif domain containing 1)
- SCARB1 (scavenger receptor class B member 1)
- SCD (stearoyl-CoA desaturase)
- SCNN1A (sodium channel epithelial 1 subunit alpha)
- SEC24D (SEC24 homolog D, COPII component)
- SENP7 (SUMO specific peptidase 7)
- SERPINB8 (serpin family B member 8)
- SERPINE1 (serpin family E member 1)
- SLC10A4 (solute carrier family 10 member 4)
- SLC25A33 (solute carrier family 25 member 33)
- SLC27A3 (solute carrier family 27 member 3)
- SLC29A2 (solute carrier family 29 member 2)
- SLC38A12 (solute carrier family 38 member 12)
- SLC38A2 (solute carrier family 38 member 2)
- SPATA13 (spermatogenesis associated 13)
- SPPL2B (signal peptide peptidase like 2B)
- SQLE (squalene epoxidase)
- STARD4 (StAR related lipid transfer domain containing 4)
- STARD7 (StAR related lipid transfer domain containing 7)
- STX1A (syntaxin 1A)
- TAX1BP1 (Tax1 binding protein 1)
- TCHP (trichoplein keratin filament binding)
- TM7SF3 (transmembrane 7 superfamily member 3)
- TMEM106B (transmembrane protein 106B)
- TMEM200A (transmembrane protein 200A)
- TMEM40 (transmembrane protein 40)
- TMEM41B (transmembrane protein 41B)
- TMX2 (thioredoxin related transmembrane protein 2)
- TNFRSF21 (TNF receptor superfamily member 21)
- TSKU (tsukushi, small leucine rich proteoglycan)
- TSPAN5 (tetraspanin 5)
- TTYH2 (tweety family member 2)
- TUFT1 (tuftelin 1)
- UBE2W (ubiquitin conjugating enzyme E2 W)
- UTP14C (UTP14C small subunit processome component)
- VCPKMT (valosin containing protein lysine methyltransferase)
- ZBTB38 (zinc finger and BTB domain containing 38)
- ZNF600 (zinc finger protein 600)
- ZSCAN20 (zinc finger and SCAN domain containing 20)

Down-regulated or lower (146):
AASDH, ABCA12, ABHD17A, ACTR1B, ADGRL1, ADIPOR1, ADIRF, AGAP1, ALDOA, ANGPTL4, ANKRD13D, ARG2, ARL6IP4, ARSD, ARSK, ASAH1, AZGP1, BCAM, BCL2L12, CABLES2, CBX7, CDC42SE2, CDKN3, CDPF1, CERK,
CES2, CLASRP, CLCN3, CLN5, COL17A1, COL1A1, COX19, COX7A2, CPA4, CSNK1G2, CTSC, DDX60, DENND4B, DKK1, DPP7, DUS4L, EGFL7, EIF4EBP1, ENO1, EPC1, FAM162A, FANCF, FBXL15, FBXW4, FGB,
GAS2L1, GM2A, GPCPD1, H1-2, H1-4, H3C1, HELB, HMGN2, HYAL2, IGFBP6, KCTD18, KDM4C, KRTCAP3, LIX1L, LNX2, LTBP3, LTN1, LTO1, LYRM1, MGST3, MROH6, MTFMT, NDUFA11, NDUFAB1, NEU3,
OASL, OSCP1, P4HA1, PARD6G, PBLD, PDK1, PET100, PGPEP1, PIP4P2, PKM, PLAUR, PLIN2, PNPLA2, PPT1, PROS1, PTMA, PTPRD, PXMP2, RAB11A, RAB5IF, RASAL1, RELCH, REV3L, RHBDF1, RIOK3,
RNASE4, RPGR, RPL26, S100A14, S100A6, SEL1L3, SELENOH, SLC19A2, SLC25A26, SLC2A13, SLC2A3, SLC41A2, SMARCD3, SMPD1, SP100, SVIP, SYNE4, SYTL2, TAPT1, TCEA3, THAP9, TMC5, TMEM177, TMEM97, TNFRSF6B,
TOMM5, TOP1MT, TP53, TPGS2, TRIM29, TRO, TRPM7, TSPAN31, TTLL4, UBTD1, UNC13D, VWDE, WLS, YDJC, ZMYND19, ZNF354B, ZNF362, ZNF395, ZNF564, ZNF584, ZNF624

Set: Raloxifene
